Organism: Homo sapiens
Source: Harmonizome dataset Carcinogenome Chemical Perturbation Carcinogenicity Signatures
Set type: small molecule perturbation
Association: gene-small molecule perturbation associations by differential expression of gene following small molecule perturbation
Measurement: gene expression by L1000 assay

Increased expression (89):
INPP4B, KCNK1, DYNLT3, CCL2, MSRA, P4HA2, NR1H2, TBPL1, SLC27A3, CARMIL1, RRS1, ADRB2, EPHA3, MMP2, HLA-DMA, MLLT11, CSK, NR3C1, CXCR4, CDPF1, PPP1R13B, CHN1, HLA-DRA, DENND2D, H2BC12,
MOK, PRKCH, CXCL2, VGLL4, ZNF589, FZD7, MAP3K4, SSBP2, GSTZ1, MAP7, SAP30BP, PRKCD, TRIM13, CCDC85B, FCHO1, RBKS, FOXO3, GPATCH8, RBM34, POLR2K, JADE2, TNIP1, DNAJC15, CERT1, MCUR1,
SOCS2, ELOVL6, TBC1D1, SLC25A2, BANK1, H2BC5, AP3S1, CRLF3, CTSZ, MAMLD1, TMEM243, TAF9B, RMND1, BAMBI, KHDRBS3, RFNG, CD79B, TXNL4B, ZNF165, TAB2, BAX, HEBP1, SLC39A7, ARMC1, MSN,
MYBL2, SLC37A4, RPL39L, RDH14, SNRPA, PAF1, RNF139, LRP2, FKBP11, SLC25A32, CSGALNACT1, INSIG1, CSRP2, PDE5A

Decreased expression (128):
TARBP1, SPAG4, SLC35F2, LDHD, NGRN, TRIB3, CNDP2, TWF2, DHRS7, PPP2R3C, CCNB2, ZW10, ADI1, DNAJA3, EXT1, PCNA, MVP, FAIM, VDAC1, PSMD2, TOR1A, PKIG, CAB39, ZNF586, RGS2,
SCAND1, TSKU, NPFFR1, TBX2, EGF, DUSP4, CSNK1E, SKIC2, SIGLEC5, HMG20B, CORO7-PAM16, PTGER1, IARS1, SNX11, RPA4, GLOD4, ERBB2, EBLN2, ZNF573, TMEM165, ADGRG3, GNAS, HSPBAP1, SCIN, RALGAPA1,
NDUFB5, CTSG, MVB12B, TGFB3, GRK1, FBXL12, NIT2, NFS1, RETN, LAGE3, EFNB1, STAP2, PROS1, CLTB, ROM1, CLEC16A, TRIM25, CYP21A2, RAB5IF, PALMD, SLC6A5, IL4R, TENT2, MX2, RALA,
PSMB10, RTP4, PIGT, MACF1, CARS2, CCP110, ANKRD10, CD163L1, CATSPER2, MX1, CYP11A1, GRN, PCDHGA5, LYVE1, HELLS, ACTL8, EEF1AKMT4-ECE2, HAND2, LSM5, MMP26, CD80, AGAP4, HNMT, RPP40, MYLK,
DIP2A, AOAH, TMEM8B, MAN2B1, FOXN1, KPLCE, LAPTM4B, BTNL2, PCDHGA1, XPO6, ZNF500, THRB, NR5A1, EVX1, TBC1D10C, KHDRBS2, SENP2, C2CD3, LTB4R, KRT33A, KIF14, ZNF133, SCAF4, MKNK1, FDX1,
FHOD1, KCNK7, VPS54

Set: CRCGN008_HEPG2_24H:I12
1,1-dibutyl-2-oxohydrazine 0.67 um perturbation at 24 h in HEPG2 (Carcinogenome)
